Organism: Homo sapiens
Source: Harmonizome dataset NIBR DRUG-seq U2OS MoA Box Gene Expression Profiles
Set type: drug perturbation
Association: gene-drug perturbation associations by differential expression of gene following drug perturbation
Measurement: gene expression by RNA-seq

Increased expression (24):
- RPL37A (ribosomal protein L37a)
- VIM (vimentin)
- URGCP-MRPS24 (URGCP-MRPS24 readthrough)
- NDUFA11 (NADH:ubiquinone oxidoreductase subunit A11)
- CDC20 (cell division cycle 20)
- FAU (FAU ubiquitin like and ribosomal protein S30 fusion)
- RPS29 (ribosomal protein S29)
- RPL31 (ribosomal protein L31)
- RPL18A (ribosomal protein L18a)
- RPS15 (ribosomal protein S15)
- DPM3 (dolichyl-phosphate mannosyltransferase subunit 3, regulatory)
- UBC (ubiquitin C)
- KIF6 (kinesin family member 6)
- ANLN (anillin, actin binding protein)
- LGALS1 (galectin 1)
- MYL2 (myosin light chain 2)
- SSR4 (signal sequence receptor subunit 4)
- VCX2 (variable charge X-linked 2)
- TERF1 (telomeric repeat binding factor 1)
- BLVRB (biliverdin reductase B)
- ROMO1 (reactive oxygen species modulator 1)
- POLR2L (RNA polymerase II, I and III subunit L)
- HSPA1L (heat shock protein family A (Hsp70) member 1 like)
- RPL27 (ribosomal protein L27)

Decreased expression (222):
CAP1, DHRS2, TMEM185B, HEBP1, ITGA5, ARFGAP3, GDE1, MAPRE1, AHCY, POLR1E, HNRNPDL, OSGEP, TMEM208, TEX264, MLEC, SLC12A9, FAM234A, ITM2C, SNTA1, ATP6AP1, GAA, TRMT2A, TRMU, STOML2, INTS14,
HTATIP2, LLPH, CDK4, IER5, CLMB, PHLDB1, PIM3, PKM, C6orf89, ADCY8, POLR1D, NUPR1, PIDD1, FOXD1, SLC12A5, PAIP2, RNASEH2C, HNRNPAB, CASC3, TSR2, EIPR1, TTC38, BEST1, TK1, RPS6,
MRPL4, E4F1, PDK2, TFRC, RABL6, RILPL2, ASB1, TMEM97, CTNNBIP1, FAF1, HLA-B, CLPTM1L, WBP11, JUND, EMD, FKBP1C, WBP2, VPS35, TMEM14B, NBDY, GJD3, SPG21, CCDC102A, AP1B1, UBALD2,
STX16, SERF2, MED22, MESD, PYM1, GHITM, ZMYM3, KIF23, CABIN1, LAMP1, SLC6A4, TMBIM1, TMEM9B, ZNF394, RNF103-CHMP3, BLMH, ERH, KISS1, STK25, INO80E, MTCH1, PPP1CA, FBXL18, MICAL2, RAB31,
UBAC1, MZT2A, CLSTN1, NCOR1, RAD54L, RPS8, CREB3L4, HRNR, IMMT, MOCS3, CTSH, FASN, B2M, GLB1, NECAP2, ARHGEF11, CALCOCO2, KRTAP2-3, YTHDC1, USP22, TP53BP1, DAD1, STUB1, SURF4, CDCA8,
GPX1, ENTR1, DR1, PRKAR2A, PIGC, UBL4A, BEX2, C1orf35, RHNO1, MED10, DIPK1B, SWI5, CLCN6, ADGRG1, DNAJC7, TADA3, RHOC, VMA22, CEP76, ERLIN1, GORASP2, BLCAP, KRT8, ATP6V0C, HEXD,
HUS1, SPAG5, VPS72, GPAT4, UCK1, POTEF, NUP85, RPL8, SAMD4A, MRPL34, LSM1, ATRX, DMAC2L, PTS, RNASE1, ABLIM1, POLR3H, NME6, TMEM127, GID8, PPP4R3A, MUSK, FTH1, GSTO1, CNPPD1,
EXOSC10, GTPBP6, POLRMT, PPP2CB, LETM1, MYO18A, NIP7, SLC75A1, CTBP2, TMED4, DPYSL3, RUSC2, RPL12, GLOD4, ENO1, SSR2, PIGW, SDC2, CLASRP, MTG2, SPTB, PPP2R5C, LIN9, SEC16A, FOXRED1,
GTF2IRD1, ELP6, YWHAH, SRP14, SMCHD1, HOXC6, C1orf174, CYTH2, DST, MZT2B, JTB, RPS4X, TRIP12, ID1, AP5B1, TSPAN6, CCNQ, SLC27A4, NSUN2, HGH1, FDXR, FRMD8

Set: BE-69-RD44_0.01uM
Dose=0.01uM, 2-[(Cyclopropylsulfonyl)amino]-N-(2-ethoxyphenyl)benzamide, MrgX1 PAM targeting MRGPRX1 (Novartis, 71598556)
Link: https://pubchem.ncbi.nlm.nih.gov/compound/71598556
